# MRGPRD knockdown 96h HCC515

Organism: Homo sapiens
Source: Enrichr library L1000 Kinase and GPCR Perturbations
Set type: genes differentially expressed after knockdown, knockout, mutation or overexpression of the named gene
Resource: https://clue.io/

Up-regulated or higher (300):
ABCB7, ACRV1, ACSM1, ADAM18, ADRA1B, AFM, AKIRIN2-AS1, AMPD3, ANAPC10, ANKRD34C, AP5S1, APTX, ARMCX5, ASCL3, ASIC1, ATP6AP2, ATP6V0E2, AZGP1P1, B3GNT2, BAG5, BLZF1, BTBD18, C22orf46P, C2CD3, CAPN7,
CAPN9, CASKIN2, CASP9, CCDC144A, CCDC22, CCDC33, CCDC70, CCDC88C, CCR10, CD300C, CD93, CDC27, CDCA8, CDKAL1, CFAP45, CLDN16, CLDN5, CLEC1A, CLEC5A, CLEC7A, CNTLN, COL4A3, COL4A4, COQ2, COX11,
CRY2, CSN1S1, CT62, CTAGE1, CTNNAL1, CTNS, CUTA, CWH43, CXCR1, CYB561D2, CYP2C9, CYP3A43, DDC, DIAPH3, DLGAP5, DNAAF2, DNAH2, DNMT3L, DOCK3, DOK3, DPY19L2P2, DRC8, DRICH1, DYRK1A, DZANK1,
EED, EFCAB11, EFNB1, ELAPOR1, ELF5, EMC7, ENOX2, ENTPD5, ERMP1, F7, FAM204A, FASLG, FBXO34, FBXW10B, FCAR, FHIT, FLNC, FOXN1, GABRG3, GADD45A, GFRA2, GLRX2, GOLGA2P5, GPX5, GTPBP10,
GULP1, H3-4, H4C8, HCG4B, HECTD4, HMCES, HOOK2, HOXB3, HRH4, HSPA14, HSPA1A, HTR7P1, HYDIN, IBA57, ICOSLG, IFT81, IGL, IGLV6-57, IL17A, IL17RC, INPP4B, ITCH, ITGAL, JRK, KAT7,
KATNA1, KCNE1, KCNJ13, KCNJ14, KCNK13, KCNV2, KLHL9, KLK14, KRT19P2, LANCL2, LARP6, LARS2, LCMT2, LCOR, LECT2, LIMS2, LOC100130331, LOC100506162, LRRC1, LSM12, LYN, LYRM2, MARCHF7, MAST1, MCCC1,
MED31, METTL22, MINDY3, MKRN3, MMRN2, MNS1, MPL, MRPL33, MRPL58, MSRA, MST1L, MYCBP, MYCT1, NAGLU, NDUFA6, NMB, NMD3, NME5, NOX3, NPBWR2, NPR3, NPRL3, NRDE2, NSUN7, NUDT13,
OCA2, OR12D2, OR2B2, OR2S2, OR3A1, PACRG, PCDHA3, PCSK2, PDE4D, PDIA5, PGAM1, PHF20, PIP5K1C, PLCH1, PPID, PPP2CA, PPY2P, PRELP, PRKCB, PRM2, PRSS23, PSG6, PSG9, RAB11FIP1, RAB5A,
RANBP6, RBMS2, RCL1, RGS12, RGSL1, RHEB, RHOA, RNF32, RNF6, ROPN1B, RPL23A, RPL26, RPL28, RPL30, RPS13, RPS15, RPS27, RREB1, RTCA, S1PR1, SAP30, SCFD1, SCN11A, SEC23B, SERPINB10,
SESN1, SIM1, SIRT1, SLC12A8, SLC2A9, SLC30A3, SLC44A1, SLC49A3, SLC4A1AP, SLC7A4, SLC7A6, SLCO1A2, SOCS5, SPATA2, SPTLC1, STAP2, STXBP1, STXBP6, SUGP1, SYNGR3, TAS2R7, TAS2R8, TAS2R9, TAT, TAX1BP1,
TBC1D30, TBX21, TBXA2R, TECPR2, TEKT2, TG, TIE1, TLE6, TM9SF2, TMEM140, TMEM63A, TMOD1, TNS1, TOGARAM1, TPGS2, TRIM37, TRIM52, TTLL5, TUB, TVP23B, UPF3B, UQCRFS1, USP29, USP4, VAV3,
VEZF1, VPS4B, WDCP, WDR5B, WHR1, WNT10B, WWP2, XCR1, YAF2, YBX1, ZC3H7B, ZFAND5, ZFP2, ZFP64, ZNF157, ZNF174, ZNF185, ZNF205-AS1, ZNF35, ZNF467, ZNF493, ZNF507, ZNF518A, ZNF571, ZZZ3

Down-regulated or lower (300):
RAB40C, ARL4C, ATP2B4, KIAA1654, KLK15, GRM7, AMHR2, PAK2, PDX1, MORC3, CUX1, CEP68, MR1, NRP2, OSBP2, BYSL, EHMT1, SCAND1, GRIN2B, SCAND2P, TEX13A, C11ORF48, THSD4, IGHG1, SPTB,
MRC2, LRP1B, NPR1, CA10, ABCB6, UCP3, FKBP15, NPHP1, KLHL22, TACR1, SPAG7, CASR, CACNB2, SLC19A4P, DENND1B, RGCC, PHLDB1, PKNOX1, RHBDF2, DBT, EWSR1, MRAS, RAPGEF1, CD63, NRXN1,
LARGE1, TMEM165, SARS1, GRK3, CDKL1, HAMP, SCAMP1, PITX3, DHRS7, KIT, OR2H1, MAL, DNMT3B, GART, TNK2, PNMT, SLC8A1, GPR3, C3, LINC00652, ISOC2, EID1, IDI2-AS1, CRYBA4, EPHA3,
C13ORF41, PTPRJ, VPS13D, LARP4B, POLR1F, KIF1C, TRPM6, ARHGAP1, FOXL2, PRKCD, TBX19, TMEM123, SEMA5A, EPO, CACNA1G, PTCD3, ZNF550, ASIP, SOX5, ST3GAL2, CCZ1, ADORA1, RHCG, FAM168B, DDAH1,
SDHAF3, CPB2, DYRK1B, GNRH2, LINC01565, TREX1, A4GALT, GABRA4, AKAP6, SLC35F6, PF4V1, KIAA1549L, SDC1, RCE1, RBPJL, SRPX2, RUFY2, ABCA5, MAST2, GRB10, CPLX2, ATP2A3, MPHOSPH10, SFT2D2, AP4E1,
CPS1, CIAO1, SMYD5, PPIB, ADRB2, RGS17, LOC100131510, COPS7A, TACR2, CLPP, CBX6, NDST2, AMELY, MCFD2, SSX1, PCDHGA3, PPP1R26, RHO, SLITRK2, MYL10, RAB28, KAT6A, SUGCT, ZNF93, TCP1,
LINC02249, NR2E1, MTRR, LHX3, SORCS3, HLA-DOA, PCDHB6, RAD54L2, TUT1, LAMA4, CACNG5, LLPH, TTC38, BMP1, ATXN7L1, GNB1L, CYP2B6, RFPL3S, LILRA5, GYPE, IL25, NAB1, DAZAP1, GDF15, ZNF480,
POLG, CRYM, PLXDC1, FOXN3-AS2, ITPKB, ZNF136, GSN-AS1, SP4, SSTR1, ADARB2, ADTRP, GALR1, DHX9, CMA1, SOX2, HDAC11, FNDC3A, SEC62, TANC2, KIR2DL1, KCNH4, NDUFA9, ARNT2, ADGRB3, FAR2,
GABRD, MRTFA, NEURL1, SUPT6H, EXOSC2, HTR1E, PTCRA, APBA2, MDM4, SLC4A4, GPSM2, OPA1, SRSF6, FPR1, ARMCX4, SHC1, DDX47, UBXN7, BCL3, TTLL3, NACC2, MEA1, LINC01963, MFNG, ASIC4,
CIITA, RAB3D, TNR, PEAK1, OVOL1, CPAP, GAL3ST4, FTCD, APOBEC3C, SAMD14, HNF1A, TNPO2, TNFRSF12A, SPATA6L, PCDHB1, C1R, CNGA3, APOBEC2, GAGE1, LOC57399, CRELD1, FASTK, SPRYD7, TRH, ZNF79,
WASL, PPP2R1B, VAMP4, PLEKHB2, DRD2, GMEB1, PTPN12, SAMD4B, NOP16, MYCNOS, FMO6P, GPR32, PCDHA2, RPP14, ITGA2B, LMTK2, ARHGDIB, SQSTM1, MRPS14, SUN1, PCYT1A, CDC37L1, MAP3K13, CAND1, ITSN1,
CEACAM21, SGCD, PDLIM7, NRBP1, NABP2, LRRC41, NIN, PLAUR, GYS2, GCKR, AFF2, H2AC18, E2F1, THBS4, ARHGEF15, SND1, ADGRE3, OR5I1, MCPH1, SPTLC2, ZNF536, RNF19A, SLC19A3, CYTH3, DHODH
